# Gefitinib_MIA PaCa-2

Organism: Homo sapiens
Source: Harmonizome dataset Tahoe Therapeutics Tahoe 100M Perturbation Atlas
Set type: drug perturbation
Association: gene-drug perturbation associations by differential expression of gene following drug perturbation
Measurement: gene expression by RNA-seq

Gefitinib perturbation in MIA PaCa-2 cell line (Tahoe Therapeutics)

Increased expression (100):
GBE1, HSP90B1, KCNMA1, CENPF, FNIP1, BNIP3L, HSPA9, PABPC1, LDHA, RAB7A, APLP2, SQSTM1, HSP90AB1, NPM1, UAP1, ERO1A, P4HA1, EIF1, MCTP1, NAV2, SPAG9, NUP58, EEF2, MKI67, HSP90AA1,
SET, FTH1, YEATS2, GPRC5A, GARS1, ANXA1, BRD2, SPTAN1, RSRC2, OGA, ENO1, HDAC9, CXCL8, PDIA6, ESYT2, ANKRD11, ARRDC3, CAPRIN2, MSN, TFRC, RPS3, HERC4, OGT, OSBPL8, GLS2,
CAMTA1, MAP1LC3B, IARS1, CKAP5, TMED2, SLK, KLF6, PRELID2, PTMA, PIAS2, KDM2A, SMG1, CRY1, PPP1R15A, HDGF, GIGYF2, MBNL2, SCD, PCBP2, MACF1, HOOK2, MCL1, SFPQ, GOLGA4, CSMD3,
TNS3, WDR43, TM4SF1, HSPA8, HUWE1, DDIT4, VEGFA, NUP98, DOCK11, UPP1, YBX1, YWHAG, KDM4C, HILPDA, RPL3, DST, SREBF2, EIF3A, EREG, ZDHHC14, INSIG1, CCNL1, CNOT1, NGLY1, RPL21

Decreased expression (100):
TP63, SEMA3A, PSD3, SMURF2, STAT1, RIGI, CD44, TMSB10, WARS1, LOC112694756, ERRFI1, IMMP2L, BCAR3, SLC4A7, RASSF8, AHNAK, PTPN12, TSC22D1, PARP14, HLA-B, ACTG1, WWTR1, IFIH1, VCL, TXNRD1,
IL1RAPL1, SP100, ZMYND8, CFAP299, IFIT2, SRGAP1, SMYD3, RAD51B, RUNX1, IFIT3, ADGRG6, ITGB1, SERPINB9, GCLM, PLSCR1, SLC20A1, RAB27B, DPYD, BMERB1, ZNFX1, TFPI, HIVEP3, PMP22, ASAP1, GAPDH,
DDX60L, UBE2E3, ZC3HAV1, THSD4, PHLDB2, PNPT1, TPT1, MAP3K14, EIF2AK2, DNTTIP1, RGS4, BABAM2, ZNF217, SERPINB1, GNB1, TPM4, BCAS3, HPCAL1, IFI6, HELZ2, GPAT3, FBXO11, NFAT5, SPRED2, SDCCAG8,
BRAF, CDK6, KHDRBS1, AFF4, AP3B1, FERMT1, RASAL2, KPNB1, B4GALT5, OAS2, NPAS2, WSB1, TRIM56, CAPN2, EHBP1, AHNAK2, ANKRD28, ADAR, CCDC190, SPIDR, PYGB, VDAC1, VEGFC, NFE2L2, PTP4A2
